# BRD-K90382497_GW-843682X_SKBR3_3_h_1.11_um

Organism: Homo sapiens
Source: Harmonizome dataset LINCS L1000 CMAP Signatures of Differentially Expressed Genes for Small Molecules
Set type: small molecule perturbation
Association: gene-small molecule associations by differential expression of gene following small molecule perturbation
Measurement: gene expression by L1000 assay

Increased expression (50):
- 1060P11.3
- ALCAM (activated leukocyte cell adhesion molecule)
- AUTS2 (activator of transcription and developmental regulator AUTS2)
- BHLHE40 (basic helix-loop-helix family member e40)
- CCL2 (C-C motif chemokine ligand 2)
- CCL20 (C-C motif chemokine ligand 20)
- CD24 (CD24 molecule)
- CD9 (CD9 molecule)
- CDKN1A (cyclin dependent kinase inhibitor 1A)
- CELF2 (CUGBP Elav-like family member 2)
- COL14A1 (collagen type XIV alpha 1 chain)
- CSNK1E (casein kinase 1 epsilon)
- CXCL14 (C-X-C motif chemokine ligand 14)
- CXCL8 (C-X-C motif chemokine ligand 8)
- DDX3Y (DEAD-box helicase 3 Y-linked)
- EDN1 (endothelin 1)
- EIF1AY (eukaryotic translation initiation factor 1A Y-linked)
- EMP1 (epithelial membrane protein 1)
- EREG (epiregulin)
- FHL2 (four and a half LIM domains 2)
- GADD45A (growth arrest and DNA damage inducible alpha)
- HNMT (histamine N-methyltransferase)
- HPGD (15-hydroxyprostaglandin dehydrogenase)
- IER5 (immediate early response 5)
- KDM5D (lysine demethylase 5D)
- KLF6 (KLF transcription factor 6)
- LIF (LIF interleukin 6 family cytokine)
- LSM5 (LSM5 homolog, U6 small nuclear RNA and mRNA degradation associated)
- MT1E (metallothionein 1E)
- NEBL (nebulette)
- NRIP1 (nuclear receptor interacting protein 1)
- PHLDA1 (pleckstrin homology like domain family A member 1)
- PHLDA2 (pleckstrin homology like domain family A member 2)
- PTGER4 (prostaglandin E receptor 4)
- RND3 (Rho family GTPase 3)
- RPS4Y1 (ribosomal protein S4 Y-linked 1)
- RUBCNL (rubicon like autophagy enhancer)
- S100A2 (S100 calcium binding protein A2)
- SDC4 (syndecan 4)
- SEMA3C (semaphorin 3C)
- SFN (stratifin)
- TES (testin LIM domain protein)
- TFF3 (trefoil factor 3)
- TFPI (tissue factor pathway inhibitor)
- TGFBI (transforming growth factor beta induced)
- TMEM45A (transmembrane protein 45A)
- TNC (tenascin C)
- UGCG (UDP-glucose ceramide glucosyltransferase)
- WSB1 (WD repeat and SOCS box containing 1)
- ZNF589 (zinc finger protein 589)

Decreased expression (37):
- AKR1B10 (aldo-keto reductase family 1 member B10)
- AQP9 (aquaporin 9)
- CBR3 (carbonyl reductase 3)
- CD93 (CD93 molecule)
- COQ8A (coenzyme Q8A)
- CPD (carboxypeptidase D)
- CSTA (cystatin A)
- CXCL13 (C-X-C motif chemokine ligand 13)
- ELN (elastin)
- FGFR2 (fibroblast growth factor receptor 2)
- FGG (fibrinogen gamma chain)
- GABRP (gamma-aminobutyric acid type A receptor subunit pi)
- GPATCH8 (G-patch domain containing 8)
- GSTA1 (glutathione S-transferase alpha 1)
- H2BC12 (H2B clustered histone 12)
- H2BC12L (H2B clustered histone 12 like)
- IFIT1 (interferon induced protein with tetratricopeptide repeats 1)
- IFITM1 (interferon induced transmembrane protein 1)
- KIF20A (kinesin family member 20A)
- LAMP3 (lysosome associated membrane protein 3)
- LTF (lactotransferrin)
- NEFH (neurofilament heavy chain)
- NRGN (neurogranin)
- PECAM1 (platelet and endothelial cell adhesion molecule 1)
- PGC (progastricsin)
- PIK3CB (phosphatidylinositol-4,5-bisphosphate 3-kinase catalytic subunit beta)
- PODXL (podocalyxin like)
- RAD21 (RAD21 cohesin complex component)
- RGS2 (regulator of G protein signaling 2)
- RTN1 (reticulon 1)
- S100A12 (S100 calcium binding protein A12)
- SATB1 (SATB homeobox 1)
- SPARCL1 (SPARC like 1)
- TRIB2 (tribbles pseudokinase 2)
- TUSC3 (tumor suppressor candidate 3)
- VLDLR (very low density lipoprotein receptor)
- WARS1 (tryptophanyl-tRNA synthetase 1)
